IOX-1
Homo sapiens, Enrichr library LINCS L1000 Chem Pert Consensus Sigs

Set type: genes differentially expressed after treatment with a drug or compound
Resource: https://maayanlab.cloud/sigcom-lincs/#/Download

Up-regulated or higher (248):
ABCA8, ABCC5, ABHD4, ACSS3, ADAMTS1, ADGRL4, ADH1B, AKAP7, ANXA1, ANXA5, AP2M1, APOD, ARC, ARG2, ARHGEF6, ATP10D, ATP1A1, ATP6V0A1, BCHE, BEX1, BEX4, BID, C1R, C2CD2, C5AR1,
C7, CALHM2, CANT1, CBR3, CCDC47, CCNB2, CCNF, CD200, CD300A, CD302, CD320, CD36, CD58, CDC20, CDC42EP4, CDK19, CDO1, CEP57, CERK, CES1, CHRDL1, CHST7, CLEC11A, CLU, COL21A1,
CPM, CRABP1, CRYBG1, CTH, CTSW, CXCL6, CYP2E1, CYP4B1, DACT1, DCN, DDOST, DDX3Y, DEPP1, DHRS3, DNAJB1, DPYSL2, DRC9, DUT, EDNRB, EFHD2, EIF1AY, ELOVL5, EMP2, EPHB3, ETNK1,
EXOSC4, F12, FAM131A, FAM8A1, FASTKD5, FCGRT, FERMT2, FEZ1, FGF13, FGL2, FGR, FKBP11, FRZB, FSD1, G0S2, G3BP1, GAL, GAS1, GATM, GEM, GGH, GMFG, GNG11, GOLGA8H, GPC3,
GPX3, GPX7, GSTT1, HDHD5, HEXB, HIPK1, HMGB2, HMGCS1, HMMR, HMOX1, HOXA5, HS3ST3A1, HSD11B1, HSD17B12, ICAM3, ID4, IGFBP2, IL13RA2, IL6R, IMPDH2, INSR, IQGAP2, IRS2, ITGA7, ITM2A,
JAM3, JMJD1C, JMJD6, KATNA1, KDM5D, KLHL21, LDB2, LGALS3, LMO2, LSM5, MAP3K5, MCOLN1, MCUB, MMP3, MRPS16, MRPS30, MS4A4A, MSMO1, MSX1, MTMR3, MYH11, MYLIP, NDC1, NES, NID1,
NID2, NME3, NMU, NPTX2, NPY, NPY1R, NRN1, NSG1, NUDT1, NUP50, OBSL1, ODC1, OPN3, OXTR, PACSIN2, PAK1, PCOLCE, PDGFRA, PDLIM2, PDLIM4, PEG3, PINLYP, PITPNC1, PLBD1, POLG2,
PRKCA, PRKCB, PRR7, PTDSS1, PTN, PTPRK, RAB13, RASL11B, RBM15, RBP1, REG3A, RER1, RGL1, RGS4, RNASE6, ROBO1, RORA, RPS4Y1, RSRP1, SACS, SAMM50, SARAF, SC5D, SCML1, SCPEP1,
SERPINF1, SERPING1, SFRP1, SIDT2, SKP2, SLC25A14, SLC7A8, SORBS3, SOX11, SPINK2, SRPX, STC1, STC2, STEAP1, SUCO, SUN1, SV2A, TAC1, TFPI2, TFRC, TIMP4, TMEM158, TMEM255A, TMSB15A, TMX4,
TNC, TPST2, TRIB2, TSPAN13, TSPAN8, TUBA1A, TUBA4A, TUBB2B, TXNL4B, UBE2S, UCHL1, UGT2B28, UGT2B4, UQCRH, VCL, VEGFD, VLDLR, WFS1, WIF1, ZBTB16, ZCCHC24, ZNF331, ZNF589

Down-regulated or lower (249):
ABCA2, ABCG1, ADA, ADRB2, AGRN, AHNAK2, AKR1C3, ALDH18A1, ALDOA, AMIGO2, ANXA3, AP1M2, AQP3, ATF3, ATF6, ATP10A, BCAS1, BCAT2, BCL3, BGN, BPIFA1, C3, C3AR1, CA12, CA2,
CA9, CASP2, CAVIN2, CCDC86, CCDC88A, CCN1, CCR7, CD9, CDK14, CDK18, CDK6, CELSR1, CHMP4A, CHST15, CLCA2, CLDN10, CLEC5A, COG5, COL15A1, COL4A5, COL4A6, COL9A3, COMMD10, COXFA4L2, CPA3,
CRIP1, CSTA, CSTB, CUX1, CXCL10, CYB5B, CYP1A1, DAZAP2, DIPK1A, DIRAS2, DLD, DLGAP4, DMXL2, DNAJC12, DOCK9, DOP1B, DSC2, DSP, DUSP1, DYNLT1, ECM1, EGLN3, EIF4G1, ELANE, EPB41L1,
EPCAM, EPS8L2, EREG, ESRP1, ESRP2, EXT1, FARP1, FBN1, FBN2, FBXO11, FGFBP1, FHL2, FLNB, FN1, FOXC1, FXYD5, FZD6, GRB14, HAL, HBS1L, HIPK2, HOMER3, HOXB6, HSPA1A, HSPG2,
IGFBP4, IKZF1, IL15RA, IL32, IPO13, IPO7, IPO9, IRS1, ISG15, ITGA3, ITGA6, ITM2C, JAG2, JUP, KCNJ15, KIAA0753, KRT1, KRT14, KRT16, KRT17, KRT18, KRT6A, KRT6B, KRT7, L1CAM,
LAPTM4B, LMAN1, LOXL2, LPAR6, LTBP1, MAGEA3, MAP4, MAP7, MARCKSL1, MB, MBP, ME2, MTCL1, MTHFS, MUC5B, MYOF, MYRF, NBEA, NBPF10, NDRG1, NDUFV2, NFATC3, NFE2L3, NFKBIA, NHERF1,
NLRP2, NNMT, NOLC1, NPDC1, NPR3, NQO1, NR2F6, NVL, NXN, OSBPL10, PAXIP1, PEG10, PERP, PGGHG, PITX1, PLA2G4A, PLCB3, PLLP, PMM2, PNMA2, POLR2I, POSTN, POU4F1, PRKCD, PRPF4,
PRTN3, PSMD10, PTER, RAB25, RBBP7, RCBTB1, RELB, RGCC, RGS10, RHOB, RHOD, RHOH, RNF128, RRS1, S100A11, S100A2, S100A7, S100P, SAMD9, SCD5, SCEL, SCNN1A, SERPINB5, SIX1, SLC27A2,
SLC2A5, SLC31A2, SLC39A6, SLPI, SPATS2L, SPINK5, SPRR1A, SPRR1B, SPRR2B, SS18, STAT1, STAU2, STIP1, STK39, SYNJ2, TACSTD2, TBC1D2, TBC1D8B, TF, TFF3, TGFA, TGFB1, TGFBR2, TIMCC, TNFSF10,
TNNC1, TNNT1, TNS3, TOR4A, TOX, TPD52, TPM4, TRAM1, TRH, TRIB3, TRIM16, TRIM22, TSC22D1, TTN, TXNDC9, UBE2E3, UPK1B, VAMP8, WFDC1, WSB1, WWC1, YWHAZ, ZMAT3, ZNF91
